Organism: Homo sapiens
Source: Enrichr library LINCS L1000 Chem Pert
Set type: genes differentially expressed after treatment with a drug or compound
Resource: https://clue.io/

Up-regulated or higher (43):
- WASHC3 (WASH complex subunit 3)
- MARS1 (methionyl-tRNA synthetase 1)
- DYNLT3 (dynein light chain Tctex-type 3)
- ABCC5 (ATP binding cassette subfamily C member 5)
- PARD3 (par-3 family cell polarity regulator)
- BRD3OS (BRD3 opposite strand)
- TOX4 (TOX high mobility group box family member 4)
- TGM2 (transglutaminase 2)
- RRAGA (Ras related GTP binding A)
- TM4SF1 (transmembrane 4 L six family member 1)
- ZNF821 (zinc finger protein 821)
- MACO1 (macoilin 1)
- CCDC91 (coiled-coil domain containing 91)
- LYST (lysosomal trafficking regulator)
- KCNF1 (potassium voltage-gated channel modifier subfamily F member 1)
- KDM4A (lysine demethylase 4A)
- COCH (cochlin)
- PYY (peptide YY)
- IL16 (interleukin 16)
- TCF21 (transcription factor 21)
- IMPDH1 (inosine monophosphate dehydrogenase 1)
- AGPAT1 (1-acylglycerol-3-phosphate O-acyltransferase 1)
- TJAP1 (tight junction associated protein 1)
- ABR (ABR activator of RhoGEF and GTPase)
- ABI2 (abl interactor 2)
- RGS9 (regulator of G protein signaling 9)
- TAX1BP1 (Tax1 binding protein 1)
- POLD4 (DNA polymerase delta 4, accessory subunit)
- SPICE1 (spindle and centriole associated protein 1)
- DBR1 (debranching RNA lariats 1)
- SIGLEC8 (sialic acid binding Ig like lectin 8)
- JMJD7 (jumonji domain containing 7)
- KDM3A (lysine demethylase 3A)
- MBNL1 (muscleblind like splicing regulator 1)
- ECPAS (Ecm29 proteasome adaptor and scaffold)
- CYP2R1 (cytochrome P450 family 2 subfamily R member 1)
- XBP1 (X-box binding protein 1)
- CCKBR (cholecystokinin B receptor)
- TM9SF1 (transmembrane 9 superfamily member 1)
- ADAMTS8 (ADAM metallopeptidase with thrombospondin type 1 motif 8)
- GUF1 (GTP binding elongation factor GUF1)
- ZSCAN32 (zinc finger and SCAN domain containing 32)
- LMX1B (LIM homeobox transcription factor 1 beta)

Down-regulated or lower (49):
- ACTL7B (actin like 7B)
- ACYP2 (acylphosphatase 2)
- ADAM18 (ADAM metallopeptidase domain 18)
- ADCY2 (adenylate cyclase 2)
- AQP1 (aquaporin 1 (Colton blood group))
- ARHGAP25 (Rho GTPase activating protein 25)
- ARID1A (AT-rich interaction domain 1A)
- ASMT (acetylserotonin O-methyltransferase)
- ATG3 (autophagy related 3)
- ATP2B2 (ATPase plasma membrane Ca2+ transporting 2)
- ATP2C1 (ATPase secretory pathway Ca2+ transporting 1)
- ATXN10 (ataxin 10)
- CA4 (carbonic anhydrase 4)
- CARMIL1 (capping protein regulator and myosin 1 linker 1)
- CASP2 (caspase 2)
- CD47 (CD47 molecule)
- CD84 (CD84 molecule)
- CDC14B (cell division cycle 14B)
- CENPS (centromere protein S)
- CHD8 (chromodomain helicase DNA binding protein 8)
- CHI3L1 (chitinase 3 like 1)
- CHRNB1 (cholinergic receptor nicotinic beta 1 subunit)
- CLDN7 (claudin 7)
- CMPK1 (cytidine/uridine monophosphate kinase 1)
- CPNE3 (copine 3)
- CPS1-IT1 (CPS1 intronic transcript 1)
- CTDP1 (CTD phosphatase 1)
- CTDSP1 (CTD small phosphatase 1)
- DDR1 (discoidin domain receptor tyrosine kinase 1)
- DHRS2 (dehydrogenase/reductase 2)
- DHRS7 (dehydrogenase/reductase 7)
- EBLN2 (endogenous Bornavirus like nucleoprotein 2)
- ENPP1 (ectonucleotide pyrophosphatase/phosphodiesterase 1)
- EPB41L2 (erythrocyte membrane protein band 4.1 like 2)
- FGF5 (fibroblast growth factor 5)
- FMO2 (flavin containing dimethylaniline monoxygenase 2)
- GABRA4 (gamma-aminobutyric acid type A receptor subunit alpha4)
- GH1 (growth hormone 1)
- GHITM (growth hormone inducible transmembrane protein)
- HDAC6 (histone deacetylase 6)
- HEXIM1 (HEXIM P-TEFb complex subunit 1)
- HLA-DMA (major histocompatibility complex, class II, DM alpha)
- NOP14-AS1 (NOP14 antisense RNA 1)
- PLXND1 (plexin D1)
- REX1BD (required for excision 1-B domain containing)
- SH3BP5 (SH3 domain binding protein 5)
- SLC5A6 (solute carrier family 5 member 6)
- SPEN (spen family transcriptional repressor)
- TJP1 (tight junction protein 1)

Gene list: CPC009 HEPG2 6H-lovastatin-10.0
